Set: CPC001 HCC515 24H-lfm-a12-10.0
Species: Homo sapiens
Database: Enrichr library LINCS L1000 Chem Pert
Set type: genes differentially expressed after treatment with a drug or compound
Resource: https://clue.io/

Up-regulated or higher (95):
ABHD6 ACAA2 ACVR1 AFF1 AKAP8L ALDH3A1 ALDOA AMDHD2 ANAPC5 AOX1 ATP1B1 ATP2B3 BRD3OS CAST CCDC30 CCL17 CCND2 CCR9 CEP68 CLEC1B CLN5 CLTB CLU COPZ1 CPOX
CRBN CREB1 CROCCP3 CRTAP DBI DEFB1 DNMT1 DYRK4 EI24 ENSA FBXO11 FBXO24 GGCX GNAS H2BC8 HTR5A IER3 IFNA2 IGHM IL16 IL6ST INPP5B INTS9 IPO7 IVD
JMJD7 JPT2 KCNJ5 KCNS3 KDM4A KLHDC8A KLHL9 LGALS8 LHCGR MARS1 MEAK7 MFNG MIA2 MOG MPP3 MPZL1 NFIB NOX1 NPHP4 NPR2 NTRK2 ORC1 P2RY13 PGM5 POLR1HASP
PPP1CA PRAF2 PRKX RFX1 RIPOR1 SFRP1 SYT1 SYT11 TAPBPL TBC1D1 TBX10 TM4SF1 TXNRD1 VEGFA XK XPNPEP1 ZCCHC24 ZNF93 ZNRF4 ZP2

Down-regulated or lower (34):
CCDC33, ZSCAN2, AKAP9, CEP164, CREBZF, ADGRE5, GOLGB1, CEBPE, ZNF821, CREBBP, HDGFL3, NTRK2, DCPS, AP1M2, CROCC, ARID1A, CDT1, CYFIP1, IGFBP2, CCDC40, ARHGAP35, CEP83, ERBB3, CRIPT, CENPM,
CELSR3, ZNF862, CNOT6, ITCH, PPP1R17, BABAM2, ASGR2, TSPOAP1, NOP14-AS1
